Gene list: LJP006 HS578T 3H-PI-103-0.12
Species: Homo sapiens
Database: Enrichr library LINCS L1000 Chem Pert
Set type: genes differentially expressed after treatment with a drug or compound
Resource: https://clue.io/

Up-regulated or higher (24):
- CEACAM1 (CEA cell adhesion molecule 1)
- CHGB (chromogranin B)
- DCN (decorin)
- DUSP6 (dual specificity phosphatase 6)
- ENPP2 (ectonucleotide pyrophosphatase/phosphodiesterase 2)
- GLUD1 (glutamate dehydrogenase 1)
- HBP1 (HMG-box transcription factor 1)
- KCNMA1 (potassium calcium-activated channel subfamily M alpha 1)
- KCNN4 (potassium calcium-activated channel subfamily N member 4)
- KDM3A (lysine demethylase 3A)
- MMP9 (matrix metallopeptidase 9)
- MYO6 (myosin VI)
- OLFM1 (olfactomedin 1)
- PAPSS2 (3'-phosphoadenosine 5'-phosphosulfate synthase 2)
- PHYH (phytanoyl-CoA 2-hydroxylase)
- SFRP1 (secreted frizzled related protein 1)
- SNAP25 (synaptosome associated protein 25)
- SOX4 (SRY-box transcription factor 4)
- STX1A (syntaxin 1A)
- TGFBR3 (transforming growth factor beta receptor 3)
- TM4SF1 (transmembrane 4 L six family member 1)
- TUBA4A (tubulin alpha 4a)
- TXNIP (thioredoxin interacting protein)
- WNT5A (Wnt family member 5A)

Down-regulated or lower (43):
- ACTN1 (actinin alpha 1)
- ALDH1A1 (aldehyde dehydrogenase 1 family member A1)
- ASS1 (argininosuccinate synthase 1)
- CD69 (CD69 molecule)
- CDC25A (cell division cycle 25A)
- CHAC1 (ChaC glutathione specific gamma-glutamylcyclotransferase 1)
- CHN1 (chimerin 1)
- CREB1 (cAMP responsive element binding protein 1)
- DDIT4 (DNA damage inducible transcript 4)
- DPT (dermatopontin)
- EIF5A (eukaryotic translation initiation factor 5A)
- ENDOD1 (endonuclease domain containing 1)
- FABP5 (fatty acid binding protein 5)
- FABP7 (fatty acid binding protein 7)
- FZD6 (frizzled class receptor 6)
- GATA3 (GATA binding protein 3)
- GCLM (glutamate-cysteine ligase modifier subunit)
- GLS (glutaminase)
- HBEGF (heparin binding EGF like growth factor)
- HILPDA (hypoxia inducible lipid droplet associated)
- HPGD (15-hydroxyprostaglandin dehydrogenase)
- HSPA1A (heat shock protein family A (Hsp70) member 1A)
- ISG15 (ISG15 ubiquitin like modifier)
- JAG1 (jagged canonical Notch ligand 1)
- JARID2 (jumonji and AT-rich interaction domain containing 2)
- KAZN (kazrin, periplakin interacting protein)
- LEF1 (lymphoid enhancer binding factor 1)
- MAT2A (methionine adenosyltransferase 2A)
- MTCL1 (microtubule crosslinking factor 1)
- MXRA7 (matrix remodeling associated 7)
- MYH10 (myosin heavy chain 10)
- PDZD2 (PDZ domain containing 2)
- PEX11A (peroxisomal biogenesis factor 11 alpha)
- RCAN1 (regulator of calcineurin 1)
- RGS5 (regulator of G protein signaling 5)
- RRS1 (regulator of ribosome synthesis 1)
- S100B (S100 calcium binding protein B)
- SCN3A (sodium voltage-gated channel alpha subunit 3)
- SERPINB9 (serpin family B member 9)
- STXBP1 (syntaxin binding protein 1)
- TCEAL9 (transcription elongation factor A like 9)
- TSPAN7 (tetraspanin 7)
- VEGFA (vascular endothelial growth factor A)
